Gene set: CD40
Species: Homo sapiens
Database: Harmonizome dataset CM4AI KOLF21J CRISPRi Gene Perturbation Atlas
Description: CD40 molecule, TNF receptor superfamily member 5. This gene is a member of the TNF-receptor superfamily. The encoded protein is a receptor on antigen-presenting cells of the immune system and is essential for mediating a broad variety of immune and inflammatory responses including T cell-dependent immunoglobulin class switching, memory B cell development, and germinal center formation. AT-hook transcription factor AKNA is reported to coordinately regulate the expression of this receptor and its ligand, which may be important for homotypic cell interactions. Adaptor protein TNFR2 interacts with this receptor and serves as a mediator of the signal transduction. The interaction of this receptor and its ligand is found to be necessary for amyloid-beta-induced microglial activation, and thus is thought to be an early event in Alzheimer disease pathogenesis. Mutations affecting this gene are the cause of autosomal recessive hyper-IgM immunodeficiency type 3 (HIGM3). Multiple alternatively spliced transcript variants of this gene encoding distinct isoforms have been reported. [provided by RefSeq, Nov 2014] (NCBI Entrez Gene Database, 958)
Set type: gene perturbation
Association: gene-gene perturbation associations by differential expression of gene A following perturbation of gene B
Measurement: gene expression by RNA-seq

Increased expression (237):
LAPTM5, PDYN, GPR151, GJA10, PDE7B, CSMD3, RSPO1, MUSK, TLX2, CIITA, GYPB, CELA3A, CD163, SLC6A19, DNAJC5B, MAP3K7CL, CDH5, KNG1, IGFL2, ANKRD22, CYP2A13, TMEM176B, CRB1, GPR26, HCRTR2,
SPACA5, ABCA4, SPAG6, LEP, CCDC83, IL23R, BTBD16, SOST, OR4E2, PITX3, HMX1, GALR2, NRROS, TPSD1, OR2AJ1, KCNE4, KCNE2, CD68, F2, ADAT3, LGR5, TAS2R10, MNX1, HLX, DRC5,
GBP3, BGN, ST6GALNAC1, LTB4R2, TCERG1L, ASB11, SMLR1, ABCC12, RTL1, SPATA25, GBP4, CFAP65, OR56B2, IHO1, CLEC20A, NFILZ, DNAAF8, CBLIF, TBXT, TASL, GPRASP3, GK3, ARL14EPL, NDP, TLR8,
F8A2, AMHR2, IL31RA, WNT11, NKX2-5, TAS2R5, WEE2, MS4A6E, HNF4A, MIP, ARHGEF33, MS4A5, CCDC42, ASIC4, GPR83, STARD6, PGA4, C7, NR0B1, CCR8, PRR4, CFHR3, RORC, SYNE3, KLHL6,
SERPINB2, GPR150, BTNL3, ERVV-1, CRYBB3, CYSLTR1, CERKL, CST7, CLDN34, DCAF12L2, LMX1B, WNT10B, NACA2, GNA15, BRDT, CHRNA1, DDI1, ADAMDEC1, MAB21L3, FAIM2, EPHA3, MORN5, SIGLEC11, B4GALNT1, PRSS33,
PRH2, GPR61, CA5A, ZC3H12D, C8orf89, HOPX, C2CD4A, HMGB4, IBSP, MUC13, SERPINA5, COMP, DHH, CYP26B1, DAW1, SCGB1A1, CYP2C19, GALNT5, ITGAD, OR11G2, TCN1, NAT16, ANGPTL3, TRPM2, SSX3,
SLC51B, IFNE, OR9A4, GPD1, PATE1, TMPRSS15, LPAR5, STMND1, LY6G6C, TBC1D28, ITGAX, POU3F3, USP17L2, LHB, OR52N5, NRGN, SLC46A1, OR56A1, KPNA7, NAGPA, H2AC7, PM20D2, RPL36A, RAB10, ADAM8,
MBNL1, ZNF503, MAPK8IP2, TMEM128, WDR47, TBC1D22A, SLC39A14, LAMP5, NBPF10, MPL, KLHL24, TIMM10B, PPP1R35, UHRF2, BET1, KCTD5, TECTA, RPS5, CACFD1, PPP6R1, UNC93A, MVP, MAP2K2, EFR3B, CDT1,
MKRN2, FMOD, PNMA5, PFN4, APOOL, FAM156A, VKORC1L1, PCDHGB7, HPCA, RPSA, COXFA4, IL18BP, ACTN2, LOC728743, SUGCT, YTHDC1, NUMB, DCXR, SEMA4G, HCLS1, MARK4, ATN1, NT5C3A, RBM17, ARMCX4,
SNIP1, MAP3K15, BTG3, NDUFB10, HMGA2, LSM1, CEP162, C1QTNF2, ARMC3, PI4KA, BATF3, DEPDC1

Decreased expression (111):
PDCD1LG2 ERMARD SLC6A1 ADAMTSL4-AS2 PCDHGA11 ADAM20 TRPM1 PSORS1C1 GABRD TSNAXIP1 NIM1K EFCAB3 LVRN TSHZ1 MYO16 CIMAP1B ELFN2 SPATA22 PGA5 SPMAP2L AMBP TMEM100 NPIPA8 LRRC63 C11orf96
SLC45A1 LYPD5 TEX19 PLCZ1 PDZRN4 NT5C1B RASA4 SLC17A3 ZNF835 ITGB7 KCNA2 RGS8 PAN3 ARMC12 PPP1CB SHROOM1 ANKDD1B OOEP IFNAR1 OSBPL9 FEM1C B9D2 RDH5 MOSPD3 POP7
PTRH2 DBNL JMJD6 CHODL ZNF101 RPS6KA5 JAM3 CLC ACSM6 QKI SERTAD4 GIPR STRIT1 VSTM2B MBLAC1 ZNF843 NPIPB7 MCOLN3 PRAM1 APOL2 ZDHHC23 PAGR1 PRSS50 PHACTR1 MIMS1
STOM MLF1 CCNC NSD3 LDLRAD2 CFAP126 CXCL14 CCDC170 TLR2 PRKD2 CRACD TKFC ENTPD2 CLTCL1 RBBP6 MOB3B PCDHA12 POLM PANK4 SCX CNTN5 SOX7 ADCY10 ZNF730 POU6F1
C2orf72 MBD1 PJA1 WDR43 ZNF318 CACNG6 ICAM4 DCUN1D4 SEPTIN7 FYCO1 CIRSR
